Gene list: Tirabrutinib (hydrochloride)_LOX-IMVI
Species: Homo sapiens
Database: Harmonizome dataset Tahoe Therapeutics Tahoe 100M Perturbation Atlas
Description: Tirabrutinib (hydrochloride) perturbation in LOX-IMVI cell line (Tahoe Therapeutics)
Set type: drug perturbation
Association: gene-drug perturbation associations by differential expression of gene following drug perturbation
Measurement: gene expression by RNA-seq

Increased expression (100):
EEF2, AKAP12, SERPINE1, DTNA, HSP90AB1, LSAMP, P4HA1, PABPC1, FN1, ANXA2, MMP12, EFNA5, JUN, TRIO, CD109, NDRG1, PPP1R15A, SLC2A3, ERO1A, DST, MYO10, ADM, SLC8A1, KDM3A, SPAG9,
HILPDA, RNF145, UBR5, RBPJ, WDR45B, RUNX1, PLOD2, LOC112694756, ABL2, MCL1, HELZ, FMNL2, RPS4X, EGR1, MYH9, ADAM9, CXCL8, PHACTR1, EPB41L2, FLNA, NAMPT, VIM, FTH1, UGCG, SIPA1L3,
MXI1, QKI, ERRFI1, RND3, ZNF292, ELL2, ATF3, MARCHF6, GNPDA1, APLP2, KMT2E, FGFR1, KMT2C, P4HB, FOS, HSPA5, HOOK2, NFATC2, NUP58, SFTPA2, CDH13, YWHAZ, JMJD1C, EGLN1, COL6A1,
WAC, IGFBP3, CNOT2, HDAC9, ADAMTS1, ANXA1, BHLHE40, LIMCH1, RBMS3, CALM1, PBX3, CORO1C, ABI1, RLF, ENO2, GNAS, YBX1, MGAT5, PFKFB3, VGF, COL6A2, SLC2A1, PLEC, TANC2, APP

Decreased expression (100):
VCL, GAPDH, SMURF2, ALCAM, ADAM19, ACTG1, BCAR3, ENKUR, ASPH, MAP4K4, NALF1, RPS2, RPS6, STAT1, OSMR, RIGI, DPYD, CALD1, BDNF, TXNRD1, MAML2, HSP90AA1, KLF7, NLGN1, DDAH1,
RPL26, ANTXR2, ZBTB20, RPL38, FRMD6, RBMS1, RFX8, RPLP1, RTN4, NPC1, STK17A, BMAL2, SAMD3, SIPA1L1, RPS8, PLEKHA5, NAV1, VGLL3, MT2A, ANKRD12, VPS13B, RPL23, PCNX4, TFPI, NPM1,
ACTN1, RPLP2, ACTR2, IMMP2L, WDPCP, EIF4G3, ANKRD28, RPS23, SDCCAG8, CLIC4, FMN1, ARPC2, PMP22, RPS25, TUBB6, RPS20, RIMS2, NLK, PHC2, NT5E, SPRED1, MARCHF4, CD163L1, RPS12, RPL7,
RPS21, EIF4G2, RPL32, MAP1B, KYNU, ETV6, CCDC91, ACTR3, YWHAB, IL1RAPL1, FTL, CDK17, RPL30, EXOC6B, RPL27, KIAA1549L, CLTC, BCAS3, BRIP1, KDM5A, ALPK2, PTPRG, IFI16, STAU2, ITGAV
